# LJP006 HS578T 24H-PD-0325901-0.04

Organism: Homo sapiens
Source: Enrichr library LINCS L1000 Chem Pert
Set type: genes differentially expressed after treatment with a drug or compound
Resource: https://clue.io/

Up-regulated or higher (68):
CRABP2, LDLR, HBD, FLRT3, LAMC2, RBP1, CHI3L1, ATP2B4, KRT14, CD47, RGCC, STC2, G0S2, ABLIM1, MTSS1, SLC25A4, ALDH1A2, FOLR1, MEIS2, PENK, MKNK1, NUPR1, SPON2, PDIA5, ATP1B1,
LAMA3, ARID5B, CD14, ABHD4, KCNH2, TSPAN7, TSC22D3, GSTM3, SORBS2, ZNF423, H2BC5, IFITM1, RASGRP1, LEPR, NXN, SLC1A4, ARHGEF3, HSPB8, ST6GAL1, RNASE1, MT1M, SLC11A2, H2AC6, SELENBP1, CRYAB,
ELOVL5, VWA8, SLC30A1, IFITM2, CEBPD, IFT57, DDR1, ASS1, MAGED2, OXTR, CA12, NEFH, MAOB, VPS28, DCN, S100A8, TPD52L1, FTH1

Down-regulated or lower (83):
- AKR1B10 (aldo-keto reductase family 1 member B10)
- ASF1B (anti-silencing function 1B histone chaperone)
- AURKB (aurora kinase B)
- CCNA2 (cyclin A2)
- CCNB1 (cyclin B1)
- CCND1 (cyclin D1)
- CCNF (cyclin F)
- CDC25A (cell division cycle 25A)
- CDC45 (cell division cycle 45)
- CDCA4 (cell division cycle associated 4)
- CDK1 (cyclin dependent kinase 1)
- CENPU (centromere protein U)
- CHAF1A (chromatin assembly factor 1 subunit A)
- CHEK2 (checkpoint kinase 2)
- CKS1B (CDC28 protein kinase regulatory subunit 1B)
- CLTB (clathrin light chain B)
- CRISP3 (cysteine rich secretory protein 3)
- CXCL8 (C-X-C motif chemokine ligand 8)
- DCK (deoxycytidine kinase)
- DDX3Y (DEAD-box helicase 3 Y-linked)
- DHFR (dihydrofolate reductase)
- DHRS2 (dehydrogenase/reductase 2)
- DKK1 (dickkopf Wnt signaling pathway inhibitor 1)
- DNAJC9 (DnaJ heat shock protein family (Hsp40) member C9)
- DTL (denticleless E3 ubiquitin protein ligase adapter)
- DUOX2 (dual oxidase 2)
- DUSP6 (dual specificity phosphatase 6)
- DUT (deoxyuridine triphosphatase)
- ENC1 (ectodermal-neural cortex 1)
- ERAP2 (endoplasmic reticulum aminopeptidase 2)
- ETV1 (ETS variant transcription factor 1)
- F2RL1 (F2R like trypsin receptor 1)
- FABP5 (fatty acid binding protein 5)
- FABP7 (fatty acid binding protein 7)
- FEN1 (flap structure-specific endonuclease 1)
- FOSL1 (FOS like 1, AP-1 transcription factor subunit)
- FOXM1 (forkhead box M1)
- GINS1 (GINS complex subunit 1)
- GINS2 (GINS complex subunit 2)
- H2AX (H2A.X variant histone)
- HMGA1 (high mobility group AT-hook 1)
- IFRD2 (interferon related developmental regulator 2)
- ITGB1BP1 (integrin subunit beta 1 binding protein 1)
- JADE2 (jade family PHD finger 2)
- LIG1 (DNA ligase 1)
- MAFF (MAF bZIP transcription factor F)
- MCM2 (minichromosome maintenance complex component 2)
- MCM3 (minichromosome maintenance complex component 3)
- MCM4 (minichromosome maintenance complex component 4)
- MCM5 (minichromosome maintenance complex component 5)
- MCM6 (minichromosome maintenance complex component 6)
- MCM7 (minichromosome maintenance complex component 7)
- MELK (maternal embryonic leucine zipper kinase)
- MSH2 (mutS homolog 2)
- MUC5AC (mucin 5AC, oligomeric mucus/gel-forming)
- NEMP1 (nuclear envelope integral membrane protein 1)
- PCLAF (PCNA clamp associated factor)
- PCNA (proliferating cell nuclear antigen)
- PLAU (plasminogen activator, urokinase)
- PRIM1 (DNA primase subunit 1)
- PSCA (prostate stem cell antigen)
- RAD51AP1 (RAD51 associated protein 1)
- RAD9A (RAD9 checkpoint clamp component A)
- RANBP1 (RAN binding protein 1)
- RFC2 (replication factor C subunit 2)
- RFC5 (replication factor C subunit 5)
- RNASEH2A (ribonuclease H2 subunit A)
- RRM1 (ribonucleotide reductase catalytic subunit M1)
- RRM2 (ribonucleotide reductase regulatory subunit M2)
- S100P (S100 calcium binding protein P)
- SLC16A3 (solute carrier family 16 member 3)
- SLC20A1 (solute carrier family 20 member 1)
- SPRY2 (sprouty RTK signaling antagonist 2)
- SRSF7 (serine and arginine rich splicing factor 7)
- TACC3 (transforming acidic coiled-coil containing protein 3)
- TFAM (transcription factor A, mitochondrial)
- TIMELESS (timeless circadian regulator)
- TLR4 (toll like receptor 4)
- TNPO1 (transportin 1)
- TSPAN8 (tetraspanin 8)
- TYMS (thymidylate synthetase)
- VRK1 (VRK serine/threonine kinase 1)
- ZWINT (ZW10 interacting kinetochore protein)
